# BRD-A45498368_WYE-125132_SKBR3_3_h_1.11_um

Organism: Homo sapiens
Source: Harmonizome dataset LINCS L1000 CMAP Signatures of Differentially Expressed Genes for Small Molecules
Set type: small molecule perturbation
Association: gene-small molecule associations by differential expression of gene following small molecule perturbation
Measurement: gene expression by L1000 assay

Increased expression (40):
DAPK1, GALNT6, CHL1, ALDH1A2, SFRP1, GABARAPL1, AGL, CDKN1B, GRB7, CRIP1, SCGB2A2, CFD, ZNF217, TNFAIP3, ATP9A, SPARC, CTSK, PSAP, 1060P11.3, VIM, MTUS1, PROS1, ZNF91, NEDD9, GPNMB,
STOM, PSPH, RGS1, ARID5B, PDGFRL, TGIF1, GPER1, OAT, NRN1, TSC22D3, MLLT11, DUSP4, H2BC8, ZNF586, MXRA5

Decreased expression (38):
ADGRF5, ALB, BAG3, BEX1, C4BPA, CCNE2, CDC25A, CTSC, CX3CR1, CYP4B1, DHCR24, DNAJC6, DUSP7, EIF5A, GAL, GPATCH8, GSTA1, HSPA1A, IGHD, IGHM, IKZF1, JADE2, JAG1, KRT5, KRT6B,
MAMLD1, MAOA, NPTX2, ORM1, PFN2, PLAC8, PLS1, PSMD10, PTPRN2, RTN1, S100A2, SERPINA1, TF
